Organism: Homo sapiens
Source: Harmonizome dataset NIBR DRUG-seq U2OS MoA Box Gene Expression Profiles
Set type: drug perturbation
Association: gene-drug perturbation associations by differential expression of gene following drug perturbation
Measurement: gene expression by RNA-seq

Increased expression (911):
UPP1, FTH1, MMP1, CTSB, TIMP1, HTN3, SLC3A2, SQSTM1, EIF1, HTN1, TRIB3, CD63, MT2A, RACK1, ATP6V0D2, ITM2C, ATP6V0B, MMP10, UBC, HRNR, ATF4, GDF15, SPRR2D, CEBPB, SFTPA2,
HMGA1, RPL4, DCDC2C, VGF, TPT1, SPINK1, RPL19, SERF2, CYSTM1, NPC2, MMP3, IER3, GLRX, NDRG1, TM4SF1, SOD2, TMBIM6, NUPR1, VIM, EIF4EBP1, RPS2, FTL, CEMIP, ITGB5, RPL15,
GSTO1, RPL3, SSR2, RNASEK, OCIAD2, PLIN2, UBALD2, LAMA1, SPRR2B, DDIT3, GABARAP, MFSD2B, MRPL13, SLC6A8, EEF1D, IL24, BEST1, WDR45, RBCK1, RPLP2, ARPC1B, RPL37, RPL9, SPRR2A, HMOX1,
RPL23, EGFL7, VAT1, GRN, SPNS1, PPIB, NNMT, PRR9, MYCT1, TMEM158, EEF1A1, RPL31, COPRS, RPL7A, SPHK1, CHI3L1, AUP1, CXCL8, GPX4, BEX2, IL1A, SIGLEC15, EIF3L, SMAGP, SAT2,
CHRNA9, RPS9, P4HB, DDOST, SCG5, ESM1, RPL10A, PFDN2, CAMK2N1, RPL28, NOP53, GRINA, AKR1A1, EEF1B2, RPL12, RPS4X, UBA52, ITGA2, PHC2, PFDN5, SLC2A3, CD9, SSR4, HPCAL1, CD44,
RPL26, HERPUD1, TRIM25, XBP1, PPP1R18, RPS8, EIF3D, SLC1A5, TOM1, LARP6, SESN2, RPL13A, VEGFB, RPS6, STX3, RPLP1, OPTN, SLC20A1, PPP1R15A, CLEC1B, ISG20, RPL29, RPL38, NFKBIA, RPS13,
RNF145, RPL7, PIM3, RFNG, RPS3A, EIF3F, SLC25A6, LY96, UBXN1, HLA-A, CCL3, RELB, RPS24, RHOC, TMED10, MAP1LC3B, SLC25A37, OAF, RSL24D1, BTG1, MMP9, RPL5, RPL36AL, BTN3A3, HDAC5,
LGALS3, MPG, LRP10, OLAH, ABTB1, WBP2, ATP6V1F, ETV4, SERP1, HEBP2, GTPBP2, RPL22, ALKBH7, KIFC3, LRRC75A, YIF1A, RPL6, NME2, TMEM258, EIF3K, CTSD, MGAT4B, DUSP2, SLC43A3, SMIM29,
MFGE8, CXXC1, FOSL1, RPSA, RND3, SERINC3, C1QL2, PSMB7, ID3, IER2, PAEP, RGL2, FDPS, TGIF1, RPS19, FOSB, ETV5, GMNN, TMEM147, SSR3, DRD2, HEXA, GALE, DDIT4, LTAP1,
DEPP1, ATP1A4, GNPDA1, MT1H, RNF181, NBEAL1, LAMTOR1, MRPL15, RPL8, HLA-E, NIPAL4, RPS25, HLA-B, RPN2, LPCAT1, PLAUR, OSCAR, FKBP2, COX5A, CHPF, CANX, RNASEH2A, DLGAP4, MCL1, ERCC1,
CLTB, DERL1, CLIC1, FAU, RAMP3, KLHDC7B, ARID5A, KLHL21, SLC67A1, ARHGEF2, SLC52A2, OSER1, PDLIM4, ERP29, CSNK2B, SEC61A1, RAB32, AGTRAP, BLVRB, LURAP1L, CTSA, JOSD1, DOK5, NACA, ROBO4,
CASP4, SARAF, NR4A2, NPC1, ARSG, ERGIC3, SYPL1, UROD, FDFT1, AVPI1, CNPY2, RPS18, FBXO32, HBP1, NME1-NME2, PLEKHO1, RABAC1, COX7C, PIP4P1, SLC25A5, NFKB2, TTC9B, MT1X, ZNF114, NMRK1,
TMSB10, SHMT2, MIMS1, SELENOS, SEC61G, ATP6V1G1, RPN1, G0S2, TRPV2, YIPF3, SEC11C, LRRC8A, NSDHL, DHCR7, ATP6V0E1, PRDX4, TRIML2, NOP10, PTGS2, RAB7A, SDC4, ZFP36L1, MGST3, NEURL3, JUND,
RPL18A, GMPPA, HS1BP3, PPY, SLC30A3, PGLS, TMEM54, MAFG, ALG3, CDK2AP2, MAF1, TRMT112, IL11, GCNA, DPP7, EMP1, UFC1, SLC35D2, MAP1LC3B2, CEBPG, TOMM34, PLEKHB2, MKNK2, ZFAND2A, FAM177B,
AIMP2, MT1E, MCRIP1, ATP5MC2, ACD, ADGRL4, WIPI1, RPL27A, ZNF622, PTRH2, KLF13, NR1D1, ITPRIP, ASB1, RRAGD, ATRAID, TNFRSF12A, RPL14, FZD8, COX7A2L, PSMB8, MTMR14, MAFF, ARC, YPEL3,
TMEM219, CACNA2D4, SP140, CLCN7, NPM1, RPL32, RPS21, CDPF1, LCN2, DUSP10, B3GNT5, SPRY2, EPAS1, IGF2R, EMP3, STX1A, SERPINA1, BMP2, HSPA9, ARG2, RPS27A, ANTXR2, TOLLIP, DRC4, POLR2G,
RPS27, A2M, NR4A1, ABHD2, MRPL51, BHLHE40, MYDGF, RNMT, MCTP1, PRR13, BAG1, ACP7, XAGE1A, ARMC10, PELO, EDEM1, GPR137B, LYPLA2, ARFGAP1, GOLT1A, S100P, CST7, MYC, DAZAP2, PLEKHF1,
NRBP1, SPG21, STX5, KLHL24, PLPP5, SLC66A1, COX4I1, HRK, CUTA, SAMD4B, TM4SF19, PRDX5, TRIB1, UBE2D3, MTCH2, HMGA2, SERPINB8, SLAMF7, PABPC4, SUN3, SCARB2, CST3, TNFRSF10B, FLCN, PI4K2A,
ZSWIM8, EIF2B2, UXT, ZNF555, SPCS3, CLTA, RNPEPL1, MDH2, TBC1D7, GNS, DSEL, LAIR2, REEP5, MGLL, DHCR24, LY6E, GABARAPL1, CD164, TBC1D10C, SLC6A15, SYF2, SERINC2, S100A6, TOMM20, PSMB4,
WASF2, RPS23, EIF3M, TMEM14C, VAC14, OSBP2, BET1, APH1A, RPS7, TSC22D4, HMGCL, MBOAT7, CORO2B, UBXN6, NHSL2, TXNIP, DUSP5, COPA, RAB31, PLOD3, CCL20, B4GALT5, TMEM185B, SEC14L2, DNAJB9,
SMIM26, NRP1, AEN, OSMR, LIN37, EIF3H, CIAO2B, UAP1L1, RPL35, TRAF1, FXYD5, RPL36, IL4I1, BCAP31, NFKBIL1, RPS11, ARL8B, SYVN1, NAMPT, MAGEA1, POLR1D, TMBIM1, DHRS7, C8orf82, SIPA1L1,
CD59, BET1L, ARHGAP27, M6PR, TMEM198, COX6A1, KCNH8, CYTH2, HINT2, SH2D5, CD22, WIPI2, P2RX4, SURF4, OSTC, NSUN4, ZFAND3, ZNF697, SLC27A1, FN1, CCNB1IP1, BEX4, PRNP, PXDN, TXNL1,
HGS, GIGYF1, PHLDA1, FMNL1, SPRED3, FAM234A, AGPAT5, GOLGB1, HYOU1, SPCS1, RPL30, DYNC1H1, SLC25A3, FBXL13, AHNAK2, TMEM59, SPOCD1, AAK1, SSR1, KLF2, FOS, VASP, BEGAIN, RPS10, EIF4B,
GALNS, MYH16, PRKG1, TXNL4B, KIFC2, SORT1, MRNIP, FGF5, EMC3, EIF1B, RRAGA, BBC3, SLC38A1, CXCL3, SMOX, MAD2L2, BCL6, DGKI, SACK1G, CPEB1, PLEKHM1, CD55, DGAT1, HMGXB3, ANKH,
CTNS, CCNO, SDCBP, NATD1, UNC13A, RNF149, CDH4, RPS20, WDR74, IFI16, TFPI, SLC75A1, ZNF581, LAMP3, PHF24, LIMD2, EMD, ZNF554, CPNE9, TMEM150A, VEGFA, LPIN2, TATDN2, CD276, PSMD4,
TMED3, KRT23, PSEN1, WASHC2C, NRIP3, GNG11, LPIN1, PLA2G4C, PPP1R16A, BLOC1S1, RXRB, FLYWCH1, PODXL, LPXN, GLRX3, ECI1, N4BP3, S100A13, CHMP2A, STOM, SNX9, PSMB3, SIRT2, CIB1, AHCY,
HSD17B14, GRAMD1B, RNF10, CTDNEP1, RPL27, TMEM156, GPNMB, PPFIBP1, GNAS, COX6B1, DEDD2, EEF1G, VEGFC, AIG1, KDSR, PLK3, CARD6, FAM50A, GPR137, GAB2, NFKB1, CERS4, SLC41A3, TOX4, PACS2,
IRAK2, LSR, MXD4, CSTB, NFE2L1, CLCN3, ASNS, DAD1, SEL1L3, AMDHD2, MXI1, ERRFI1, AGO2, KISS1, RETREG3, MIF4GD, ARF4, ALOXE3, DVL1, SQLE, TSC22D1, AP3D1, ZBTB38, PRKAR1A, PSME1,
HPS1, YBX3, SLC16A6, TRAPPC6A, GIT1, RAC2, ARHGAP1, RPS15, LAMP1, TMEM154, MSANTD3, DUSP3, TBC1D16, VGLL4, ITM2B, UTP25, PLPP2, PHF1, HIVEP1, RGS17, GHDC, NDUFB4, LHFPL2, RER1, BAG6,
MSMO1, ISCU, MANF, METTL23, KDELR2, ATG13, YWHAB, ZFYVE1, SH3PXD2B, DNASE2, PNRC1, MBD6, PGPEP1, DHRS3, EEF1AKMT4, LRRFIP1, FRMD4A, HTRA1, IFT20, AEBP1, FOXO1, DTNBP1, PCK2, DELE1, CHMP1B,
MORN4, INSIG1, TMEM120A, LTBR, KDM7A, RNF114, CDH13, NTAN1, RPS15A, NOA1, BLOC1S3, RALA, RETREG2, AKAP8L, NSMF, GTF2IRD1, HSP90B1, OOEP, DNAL4, GDAP1L1, HSPA13, ATG3, GFPT2, GFPT1, MC5R,
HSPBAP1, PLD6, SYS1, BSG, TMEM255B, GMFG, MOGAT1, ZC3H12A, HSPA5, AGA, GOLGA2, PAQR3, SERTAD1, TMC6, CDKN1C, SLC43A1, TNNC1, SH2B3, UFD1, RAB3IL1, TPRG1L, ATP1B3, CRTAP, RPL41, ARHGAP22,
GPANK1, PSENEN, RPL11, HLA-C, LMO4, PTPRN, AXIN1, GAA, EIF3G, TRIM47, UBE2Z, PER1, CD68, PARP6, EIF3C, FURIN, NPAS2, YPEL5, RNASE1, PDIA5, TSPYL2, WIZ, ATP2B1, TADA3, RNF113A,
RNASE4, GATAD1, STRIP2, SRPRB, NDUFAF2, CTDSP2, NAGLU, PEX16, SLC7A11, UCN2, SLC9B2, GPRC5C, MFF, LEPROTL1, SUPT4H1, MAP4K4, TAF1D, ZER1, NACA2, COL22A1, PDIA3, AKNA, MROH1, TMEM53, ATP9A,
MILR1, PTPRH, MRPL37, LONP1, ABHD14B, ASGR1, PDIA4, RPL36A-HNRNPH2, TLNRD1, CNIH4, COPE, USP36, SH3KBP1, DYRK3, ELOVL5, CMTM4, IL1RAPL1, SLC35C1, SLC50A1, ATG101, FNIP1, TFPT, ATP6V1B2, CYP51A1, ABCB9,
PSMA5, FAM241B, ANK2, HAGH, SOAT2, TMEM39A, RBM11, TMED5, PSMG2, CTDSP1, KDM6B, SPAG9, AKT1S1, SMPD2, GLG1, ST6GALNAC4, CAMLG, KLF10, ATP6V1H, SNRPD2, BFAR, DSTN, RPS12, MRPS16, USF2,
NBDY, NSMCE2, TATDN1, CATSPER1, PPP1R12C, C11orf96, NUDT21, SCYL1, TAPBP, TNIP1, LRRC73

Decreased expression (1050):
CLPTM1L, PDLIM1, KRT80, KRT81, CPA4, TPM1, CENPM, PCLO, DHRS2, TAGLN, RRM2, EDN2, AP1M2, JPT1, THY1, TXNRD2, TMSB4X, HSPB1, CRYAB, NDUFAF8, NF2, CAV1, CENPX, MYL9, TK1,
TFDP1, TUBB, ACTG1, COTL1, REXO2, SPARC, ANXA8L1, PDZD2, TNNI3, VPS72, MYL6, POTEF, DTYMK, ATOX1, HNRNPD, LOXL4, HAPLN1, CAVIN1, PDLIM2, LOXL1, SUMO2, TPI1, TUBB4B, LAYN, COL1A1,
PFDN1, STMN1, CCDC80, POLR2L, GPX1, PRDX1, C1QTNF2, CNN3, FSTL1, MRPL14, CXCL14, TMEM37, AP2M1, MCM3, SIVA1, CCN2, BMP4, RAB34, HSPA1A, TUFT1, ANXA10, HNRNPAB, GINS2, ZNF404, NXN,
C1orf198, TUBG1, MAGED1, BIRC5, POLR2E, SERPINH1, SRSF2, FSCN1, CRABP2, POLA2, KRT17, LAMA5, COX8A, CNN2, XRCC6, GAMT, CCNE1, LMCD1, KRTAP2-3, MYBL2, UCP2, PTMA, PLK2, ROGDI, MXD3,
PLEKHG3, GSTM4, TUBA1B, TNNT2, ATP5MC1, TUBA3C, E2F1, FHOD1, TEDC2, DYNLL2, ZWINT, SYNPO, ANO2, CCDC85B, CCT7, CLU, SRSF7, GPC1, JPT2, SNRPB, APLP1, LSM7, NAA38, COL16A1, DNMT1,
TBCD, RAB15, CALM2, MARCKSL1, TGFBI, SNRNP25, TRAPPC1, MCM6, PGK1, BOP1, LFNG, YWHAQ, LRRC20, MTCH1, CISD3, MINDY4, PDXK, CNN1, PCLAF, FOXS1, ADAMTS12, HCFC1R1, NTHL1, S100A10, TGM2,
POLR3K, FSTL3, PRPF19, DEF8, GLI2, NPPB, CBX1, MRPS34, DBNL, RBP1, SAC3D1, TMEM45A, ASIC1, MYEOV, MMP24, RNASEH2C, PSMD3, RNASE3, CSDC2, C5orf46, LOC112694756, SRSF3, NCAPH2, ENC1, PSRC1,
DCXR, NDN, MAB21L4, FANCA, RBM3, DYNLL1, SLC25A10, C1orf122, FJX1, FDXR, TIMM8B, MICALL2, MRPL12, SDC1, CARD10, AP2S1, CCDC9B, LYPD1, RBM14-RBM4, EEF1A2, CAPNS1, ELAVL1, ITGAE, MCM5, PLAC8,
CNPY4, KRT75, TUBA4A, EIF4E2, CBX2, CLIC3, MELK, CYB5A, KDM1A, ACKR3, TENT5B, NUDT16L1, GAS6, TIMM13, CCND1, CDC6, OLFML3, SELENOW, SPTB, HDGF, ANXA6, NOP56, EXT1, FRMD6, CDKN3,
F2R, NME4, LIMS2, CALM3, NES, PCSK7, HNRNPA2B1, GLIPR2, PPP1CC, DNAJC5, TMSB15B, FLOT1, TCF19, PLCXD1, LMNA, OAZ1, ST6GALNAC5, SPTAN1, SDC2, SSC4D, TMEM106C, KRT8, USP39, XPO1, RAB26,
FKBP4, PPM1G, TCP11L1, KANK2, EPHB3, MEA1, SNRPN, DPYSL3, UNC13D, QPRT, PKM, CDC42EP3, AJUBA, DNAJA1, EIF3B, USP5, URGCP-MRPS24, ZNF749, KREMEN2, KIF20A, ECHS1, MCM7, NMT2, HSP90AB1, ELFN2,
TGFB2, S100A4, COPS9, RRP36, GADD45B, POLD1, CSE1L, SH3BP5, PHPT1, MYH9, UQCR10, UQCC3, MRPL30, LMNB2, MRPL20, PIF1, KCNJ3, PRAG1, SRSF9, FTSJ3, TACC3, ABLIM1, RANBP1, EIF5AL1, PPP1R13L,
DGCR8, ALOX5, TAGLN2, PPP4C, BCAR1, SMARCB1, FGF1, STRA6, PGAM4, FEN1, CAMK1, EZR, ZCCHC17, MTHFD1, NPLOC4, CDC45, HEXIM1, ICMT, CDCA3, MRPL57, TLN1, SLC33A2, CRIP2, RAB7B, TUBB2B,
LIMCH1, FN3KRP, SNX5, ANAPC15, YWHAH, TNS1, MLLT11, RNPS1, TMEM98, CDKN2C, RAP2B, SNRNP70, HNRNPA3, WNT5B, HRCT1, COL12A1, DCTPP1, FUS, PRPF31, MEX3A, LUC7L3, ANAPC5, SKA2, DPP3, ZNF467,
POLR1A, VAMP1, FES, SYNGR1, TRIM58, CREB3L1, TYMS, CDKN2D, TIMP3, RASSF7, HIRIP3, FXYD6-FXYD2, FOXO6, GNAI2, UBL4A, NDUFB10, CYTH3, PARP2, IGFBP5, MAP7D1, PCBP4, PTOV1, PTGES2, ALDH3B1, DAAM2,
MOB3B, PAFAH1B3, ASF1B, CDK6, SEPHS1, MRPS11, NREP, RHOBTB3, GLS2, SNRPG, DYSF, FHL2, RIPOR2, SREBF1, SNAPC1, ADGRB2, CKB, MTG1, ID1, LAGE3, DIPK1B, HSD17B10, SLC12A7, TRIM16, LRIG1,
TGM1, SAFB, LSM10, CNOT9, RARRES2, HACD3, CTPS1, INPP5J, KTN1, NEDD8, ARL4D, SLBP, SLC22A17, GALK1, UBAC1, PARK7, TMEM109, ACTN4, PXMP2, NAPRT, MCAM, ST3GAL5, COMMD4, CARHSP1, CALM1,
CS, MICOS10, THOC6, TUBB6, CCDC167, C22orf39, WNT11, IRS1, PMPCA, LUC7L, LRPAP1, ASRGL1, SPPL2A, PDLIM7, CALB2, RBFA, ANAPC11, AKIP1, BABAM2, C1orf53, ALPK2, ANP32A, LSM4, LASP1, SELENOH,
DDB2, SDK1, WDR76, CFAP58, POLR2F, SIPA1, NUBP2, PALLD, DNAJC8, AMPH, DNAJB1, POMZP3, TAF11, ASMTL, TRIP6, ZKSCAN2, LRRN1, ZBED11, ZXDB, MED24, ARSI, POP7, AKR7A2, ELAC2, PHLDB2,
SOCS1, NOLC1, VOPP1, PSMD8, ARHGEF39, MMP23B, CCDC137, GPRC5A, ENO1, PIANP, GPS1, GTPBP3, TRIP10, MAGEA4, MRPS7, SUV39H1, MN1, TMEM14A, TBCB, WNT6, TINAGL1, ANLN, PMF1-BGLAP, SPANXB1, L1CAM,
PPDPF, NAP1L4, C11orf24, RTF2, POC1A, ARHGEF40, MKI67, DNAJB2, NDST1, IER5, NEURL1B, AKR1B1, SF3B3, MIEN1, TNS3, IPO9, PGRMC2, STOML2, SMG9, JMJD7-PLA2G4B, DHX30, SRMS, IDH2, TRA2B, SZRD1,
PPIL1, MED16, CYTL1, MYH10, NAT14, BCAT2, CMSS1, SLC2A1, DNAJC9, ZCCHC24, HYAL2, TUFM, EFTUD2, PACSIN3, PIMREG, BMS1, LDHA, COL18A1, TRIP13, PTRHD1, UQCC2, ATPAF2, FANCD2, KRT33B, TMEM255A,
CA12, NFIB, PKP2, ANXA2, CYCS, HNRNPDL, NTMT1, CLSPN, SEPTIN8, HOXB3, IGFBP6, UGP2, TIMCC, C12orf75, NUDT15, CSRP1, CIRBP, TMEM9, UBE2L3, SMAD6, IFFO2, SNRPC, AK5, SPACA6, PARD6G,
POLE, MSRB1, PLCE1, TP73, ERH, MMACHC, NEFL, TPGS1, DGCR6L, WDR18, EXOC3, KPNB1, GP6, SSNA1, MTHFD2L, PNKD, COA3, SMCO4, MRFAP1, PPIE, BRD9, PAQR4, SPAG5, RFC2, EIF6,
RTCB, BCKDK, CDCA5, PSMC3, SLC25A15, MAGEA3, HAUS8, HSPB2, MYCBP, ALDH1B1, PPP3CA, TOP2A, ATP1B1, RRP7A, POLE4, OBSL1, NPPC, SMARCA4, GALNT17, MGAT5B, PRC1, GLO1, HMX2, CDIP1, HMOX2,
PHLDB1, TOMM40, NANOS1, FADD, CLDN4, TRIM28, BCAM, MAPK9, DENR, SYDE1, GPATCH4, ERBB2, EIF4G2, MRPL41, ANKRD2, STIP1, P3H4, WWC3, VCP, ROMO1, MFAP2, KRT10, LZTS1, HSPA8, FOXP1,
ATP5PF, PCIF1, FLNA, CD151, SPC24, PSMB5, CASTOR1, HSP90AA1, TTF2, KRT14, MRM2, PAICS, TSEN15, IMPDH1, CPA5, TARBP2, TMPRSS4, USB1, PLAC9, LPCAT3, CINP, GNB1L, OXLD1, RAB11FIP1, FOLR2,
GPX3, CCBE1, SAE1, ARHGEF10L, TUBB4A, PGP, DKK3, MOV10, ANKRD52, ANXA11, SUPT16H, CCDC134, CCND3, RNF216, NARS2, CYREN, PRDX3, CTXN1, JADE1, ACOT7, RUVBL1, TRIM73, P3H3, AXL, CCDC102A,
NADSYN1, EIF2AK4, NUAK1, EIF4A3, ARHGEF17, UNG, WDR4, MRPL49, TFRC, AMOTL2, MISP, MCM4, GRWD1, ASXL1, GAS2L1, RHBDL3, RBM10, PRELID1, COL5A1, SPG7, DCPS, AOPEP, GSG1, MUC3B, GPX8,
SDHAF2, L3MBTL2, EDIL3, WFS1, TANK, CHAMP1, MMP19, FBXO2, BRD3OS, DUS2, SLC1A3, MRPL33, HDGFL2, POLR2H, HBEGF, NIPSNAP1, EEFSEC, C8orf58, DCHS2, AFG3L2, IMPA2, SMIM12, POLR1B, TUB, CHST14,
PFN2, NCAPD3, SYTL3, RAB6B, SRSF1, HRAS, MPRIP, WNT10A, COX7A2, TIMM22, PRPF8, SPSB4, TXNRD3, SORD, NDUFA7, COA1, CDC123, PLEKHJ1, SFXN1, EPHA2, YWHAE, THOP1, CALR, DECR2, SERBP1,
DDX19A, TOMM5, GXYLT2, RBMS3, SDC3, SERTAD4, CD70, TRAP1, SCHIP1, CTSH, DMAC2, RAD51C, CALD1, POLD2, AP1B1, SUGP2, LMNB1, VARS2, SGCB, TSPO, BMP1, WNT5A, MTLN, PSORS1C1, FSD1,
DBN1, PLPP4, PRR5L, PSMD13, EIF2S1, RAN, AK1, APEX2, NECTIN2, CDA, GALNT10, PPP2R1A, MPHOSPH6, CXXC5, GSN, RUNX2, POP5, SF3B5, NUCKS1, NCKIPSD, ANP32B, TPGS2, REEP2, EPB41L3, SEMA3B,
ADD1, TMPO, SRSF5, NUP62, TUBB2A, CENPO, PGF, LCTL, CCL26, PKP3, AUNIP, CHAF1B, CENPF, CCDC34, PRXL2B, PIKFYVE, MRPL16, LPCAT4, HMGB1, CDCA4, ALDH7A1, BCL7C, MAPK1IP1L, FGF21, NDUFA11,
CCDC85C, ILDR2, SARS2, CDCA7L, BIK, TPST2, SF3B4, E2F2, COL4A1, ARL3, HNRNPR, STK25, ABCF2, CNFN, MRTFA, KEAP1, GSDMD, ADA, ILF3, INTS1, UBE2J2, TMED4, TMEM25, GPC4, KIF18B,
NOL12, PGRMC1, BRAT1, CCDC71, CCDC74B, PRMT6, NOL10, ALDH3A2, NDUFS2, DDX24, PCBP1, HMCES, POLR3H, CRELD2, KIF4A, SAMD4A, CAMK2G, EHD2, SMPDL3B, PHF19, MAEA, MLF2, AURKB, TRIO, PEF1,
FPGS, KRT16, SLC12A4, TIMM50, B4GAT1, ARHGEF26, SARDH, ASPHD2, SLC27A5, DIS3L, UQCRQ, NEK6, GNB1, SS18, PSMD2, EVL, HR, EZHIP, NR2F6, CHURC1-FNTB, XPO6, LAPTM4B, ADI1, RIMS3, EWSR1,
RMND5B, DTL, PALM3, TMEM271, SAMD11, SRRD, UBE2N, IDH3B, NME3, AFMID, OGG1, PML, CD320, MDK, SFXN2, TRERF1, BRICD5, APOLD1, RTL8C, SMAD3, CTIF, LAS1L, PHKG2, ILF2, TREX1,
DYNLT1, DCTN3, CYB5B, SKA3, MRPS26, CDC37, RING1, RUSC1, CUEDC1, CDCA8, SNAP47, GJD3, POLDIP2, CADM4, FOSL2, PPP1CA, MBLAC1, HOMER2, PROC, FGFR2, OSBPL10, CHD4, CENPV, BCAS4, UBTF,
PFKL, TCF15, DDX56, RCAN3, MRPL17, ZNF738, G3BP1, TRMT2A, NRGN, TPX2, CROT, DHX38, ERCC2, SOD1, AXIN2, DPF1, NAXE, METRN, VAMP5, MCRS1, ANKRD39, NTM, COL8A1, EPDR1, MPP7,
CDT1, SLC25A1, ANAPC7, CDH24, GLP2R, SNRNP200, KRT7, SH3BP4, PIGW, TRIM6-TRIM34, RAB43, SCRN1, TENM2, ESYT1, JTB, ZCCHC3, TMEM222, UNC119B, RCOR3, CDC25A, KIF20B, TIAM2, GTSE1, SAP30BP, TSEN54,
THAP3, RNF34, YBX1, SH3RF2, SNRPA1, TTC1, GGTLC2, ARF5, PSME3, NDUFA2, BRI3BP, MUC4, MRPL38, MOGAT3, ANP32E, DDX54, RBM12, FANCG, TMCC1, TGFBR3L, AP2A1, GAR1, SNX17, NDUFA9, CCNI

Set: AE-85-LR48_10uM
Dose=10uM, SB-435495, Lipoprotein Associated Phospholipase A2 (Lp-PLA2) Inhibitors;Signal Transduction Modulators targeting PLA2G7 (Novartis, 10417440)
Link: https://pubchem.ncbi.nlm.nih.gov/compound/10417440
